Set: CPC003 HA1E 24H-fenretinide-10.0
Species: Homo sapiens
Database: Enrichr library LINCS L1000 Chem Pert
Set type: genes differentially expressed after treatment with a drug or compound
Resource: https://clue.io/

Up-regulated or higher (108):
- ACTL7A (actin like 7A)
- ADCY9 (adenylate cyclase 9)
- ANK1 (ankyrin 1)
- AOX1 (aldehyde oxidase 1)
- APEH (acylaminoacyl-peptide hydrolase)
- ARHGAP12 (Rho GTPase activating protein 12)
- ARID4B (AT-rich interaction domain 4B)
- ATP1B1 (ATPase Na+/K+ transporting subunit beta 1)
- CALCRL (calcitonin receptor like receptor)
- CCDC144A (coiled-coil domain containing 144A)
- CCL25 (C-C motif chemokine ligand 25)
- CDH3 (cadherin 3)
- CEP76 (centrosomal protein 76)
- CNPY3 (canopy FGF signaling regulator 3)
- CPD (carboxypeptidase D)
- CTTN (cortactin)
- DICER1 (dicer 1, ribonuclease III)
- DVL1 (dishevelled segment polarity protein 1)
- ETF1 (eukaryotic translation termination factor 1)
- FBXO9 (F-box protein 9)
- FGF14 (fibroblast growth factor 14)
- GAPDH (glyceraldehyde-3-phosphate dehydrogenase)
- GATA1 (GATA binding protein 1)
- GUF1 (GTP binding elongation factor GUF1)
- H2BC8 (H2B clustered histone 8)
- HLA-DRA (major histocompatibility complex, class II, DR alpha)
- HSP90B1 (heat shock protein 90 beta family member 1)
- HSPH1 (heat shock protein family H (Hsp110) member 1)
- HUS1 (HUS1 checkpoint clamp component)
- IDS (iduronate 2-sulfatase)
- IFT122 (intraflagellar transport 122)
- IGF1R (insulin like growth factor 1 receptor)
- IGHM (immunoglobulin heavy constant mu)
- IL16 (interleukin 16)
- IL25 (interleukin 25)
- IMPG1 (interphotoreceptor matrix proteoglycan 1)
- INO80B (INO80 complex subunit B)
- IPPK (inositol-pentakisphosphate 2-kinase)
- IQSEC3 (IQ motif and Sec7 domain ArfGEF 3)
- ITGA2B (integrin subunit alpha 2b)
- ITGA4 (integrin subunit alpha 4)
- ITPR1 (inositol 1,4,5-trisphosphate receptor type 1)
- KAZN (kazrin, periplakin interacting protein)
- KCNF1 (potassium voltage-gated channel modifier subfamily F member 1)
- KDELR2 (KDEL endoplasmic reticulum protein retention receptor 2)
- KDM4A (lysine demethylase 4A)
- KHDRBS1 (KH RNA binding domain containing, signal transduction associated 1)
- KIAA0319 (KIAA0319)
- KIF22 (kinesin family member 22)
- KRT4 (keratin 4)
- LETM1 (leucine zipper and EF-hand containing transmembrane protein 1)
- LHX1 (LIM homeobox 1)
- LMX1B (LIM homeobox transcription factor 1 beta)
- MEAK7 (MTOR associated protein MEAK7)
- MEIS3P1 (Meis homeobox 3 pseudogene 1)
- MELK (maternal embryonic leucine zipper kinase)
- MPZL1 (myelin protein zero like 1)
- MVB12B (multivesicular body subunit 12B)
- NBR1 (NBR1 autophagy cargo receptor)
- NEMP1 (nuclear envelope integral membrane protein 1)
- NFKBIB (NFKB inhibitor beta)
- NPAS2 (neuronal PAS domain protein 2)
- NPRL3 (NPR3 like, GATOR1 complex subunit)
- NR4A2 (nuclear receptor subfamily 4 group A member 2)
- NRXN3 (neurexin 3)
- OSBPL7 (oxysterol binding protein like 7)
- PACC1 (proton activated chloride channel 1)
- PATJ (PATJ crumbs cell polarity complex component)
- PDE3B (phosphodiesterase 3B)
- PGAM1 (phosphoglycerate mutase 1)
- PID1 (phosphotyrosine interaction domain containing 1)
- PKLR (pyruvate kinase L/R)
- PLCE1 (phospholipase C epsilon 1)
- PLXNB2 (plexin B2)
- POU3F2 (POU class 3 homeobox 2)
- PPFIBP2 (PPFIB scaffold protein 2)
- PPIA (peptidylprolyl isomerase A)
- PPP2R5E (protein phosphatase 2 regulatory subunit B'epsilon)
- PPP6R1 (protein phosphatase 6 regulatory subunit 1)
- PRNP (prion protein (Kanno blood group))
- PRPF18 (pre-mRNA processing factor 18)
- PRPSAP2 (phosphoribosyl pyrophosphate synthetase associated protein 2)
- PSMD10 (proteasome 26S subunit, non-ATPase 10)
- PTK2B (protein tyrosine kinase 2 beta)
- PTMA (prothymosin alpha)
- PTPRC (protein tyrosine phosphatase receptor type C)
- SEC23A (SEC23 homolog A, COPII component)
- SMC1A (structural maintenance of chromosomes 1A)
- SOS2 (SOS Ras/Rho guanine nucleotide exchange factor 2)
- SYTL2 (synaptotagmin like 2)
- TAF7L (TATA-box binding protein associated factor 7 like)
- TANK (TRAF family member associated NFKB activator)
- TAPBPL (TAP binding protein like)
- TBC1D1 (TBC1 domain family member 1)
- TBX10 (T-box transcription factor 10)
- TCP10L (t-complex 10 like)
- TDRD3 (tudor domain containing 3)
- TGM2 (transglutaminase 2)
- TIMP3 (TIMP metallopeptidase inhibitor 3)
- TJAP1 (tight junction associated protein 1)
- TLE4 (TLE family member 4, transcriptional corepressor)
- TRPM3 (transient receptor potential cation channel subfamily M member 3)
- UBR7 (ubiquitin protein ligase E3 component n-recognin 7)
- WASHC3 (WASH complex subunit 3)
- WFDC8 (WAP four-disulfide core domain 8)
- ZNRF4 (zinc and ring finger 4)
- ZP2 (zona pellucida glycoprotein 2)
- ZRSR2 (zinc finger CCCH-type, RNA binding motif and serine/arginine rich 2)

Down-regulated or lower (102):
SIRT5, CCDC40, EIF4A1, BRD4, ATXN2L, APRT, CACNB1, NIBAN1, CHKA, BABAM2, CATSPERG, APOOL, CCL18, CPS1, COL8A1, BCAT1, APOE, HMGCS1, CCL5, ARF1, ACTL7B, DTNB, HEBP1, CYP2A7, ELOC,
PRB1, CIB2, FGA, COPE, CASP2, PTGS1, ABLIM1, ACSBG1, CNTNAP1, ESRP2, EHMT1, BTC, BBS7, GMIP, ARPP19, CHD7, GNG11, ACOX1, IKBKE, CCDC33, ATG3, HHEX, NR1H2, CAPRIN2, APC2,
DCP1A, CYTL1, ERG, ABCF3, PRKACA, SUGCT, CDH2, ATP2C1, ASAP3, MYDGF, ADCY2, DHRS2, CXCR3, GTF2E2, CALCB, ESRRA, AKT1, LYRM1, ZNF862, FGFR2, ARHGAP25, EPB41L2, FAM163A, HLF, DNPH1,
CTNND1, HCG4B, PPP1R17, GP9, ESS2, CAMK2A, FXR1, PVRIG, GTF2H4, HLTF, DCPS, ATP6V0A2, PSMC6, CD7, CDKN2D, CPS1-IT1, BLNK, DFFB, ACYP2, DHRS9, DEPDC5, AP3D1, DPYD, GGA1, RETREG2,
KDSR, PUM2
